# ACSS2

Organism: Homo sapiens
Source: Harmonizome dataset LINCS L1000 CMAP CRISPR Knockout Consensus Signatures
Set type: gene perturbation
Association: gene-gene associations by differential expression of gene A following perturbation of gene B
Measurement: gene expression by L1000 assay

acyl-CoA synthetase short-chain family member 2. This gene encodes a cytosolic enzyme that catalyzes the activation of acetate for use in lipid synthesis and energy generation. The protein acts as a monomer and produces acetyl-CoA from acetate in a reaction that requires ATP. Expression of this gene is regulated by sterol regulatory element-binding proteins, transcription factors that activate genes required for the synthesis of cholesterol and unsaturated fatty acids. Alternative splicing results in multiple transcript variants. [provided by RefSeq, Jul 2009] (NCBI Entrez Gene Database, 55902)

Increased expression (249):
RPS4Y1, KDM5D, EIF1AY, MGP, RB1, GPX3, NFKBIE, TNC, CTSZ, SELENOP, PHACTR2, MYH11, CPE, BEX1, F13A1, CD163, A2M, PRKCB, CST3, GNAS, CBX6, FHL1, LMO3, SNAP25, ZBTB16,
POLR2D, MAN2A1, SETBP1, RERE, NOVA1, PLOD2, SORBS1, FABP4, ABAT, ITM2A, SDC2, GRIA2, AHCYL1, COL15A1, PDE8B, PBX1, RGS5, SPEN, CHRDL1, GNA11, MAOA, APOB, DDX3Y, RHOBTB3, ARID1A,
CCL19, NIBAN1, SUB1, VSIG4, C1QA, ACTC1, DDR2, MMP2, CHGB, NNT, SLC38A1, PLIN1, TPSAB1, PLA2G2A, ACTG2, TARS1, ZMIZ1, SMARCC2, TBL1X, G0S2, ORM1, PCP4, IGF2BP3, IRS1, DYNLL1,
PCLAF, PURA, SCD5, MTA1, TGM2, ZWINT, TIMP3, MS4A4A, KRT18, C1QB, THBS4, ALDH1A2, TSPO, DNMT1, NACC2, KCND3, GOLM1, SYNM, TBC1D16, GABRE, PLPP3, AGR2, FOXF1, KMT5B, CIDEC,
GPC3, STK39, PTGIS, SLC1A3, PAFAH1B1, CBX5, RPRD2, ZNF589, APOA2, SOX9, HNMT, NIT1, OLFM1, ASPH, PMP22, MECP2, EFR3A, APOD, GSN, AREG, ADGRL3, IL13RA2, CUX1, ADIPOQ, CDO1,
PLVAP, H1-0, CAMKK2, ACD, TENT4A, TBC1D9B, ACSL1, KIF5B, RNASE6, SLIT2, SCARB2, RASA4, SLCO2B1, CITED1, APOC3, ELN, CFD, MFAP4, FXYD6, SERPINB8, ALB, NFATC3, SLC29A1, CD209, REEP1,
AKAP8, BRD4, MLXIP, LRP1, NPTX1, MAF, SOBP, SH3BGRL, ZNF148, DPT, DPYSL3, AZGP1, CADPS2, TRIO, IGF1, SGSM2, RBPMS, DYNC1LI2, AKAP1, REV3L, SPRY1, APOH, USP7, FRS2, ELP1,
LMOD1, SFRP1, PCDH17, NPTN, ATP1A2, NR2F1, PLN, PPL, MED13, ARHGEF12, HMG20B, TLK2, APLP2, TMCC1, CLIP3, THAP11, GLUL, ADAM9, LRIG1, MYOC, ABCC3, CXCL9, SLC46A3, IRAK1, TRPS1,
AVL9, GARS1, ICE1, HSPB6, IPO5, TLN1, TAOK3, SKP2, PFN2, SERPINF1, ALDH1A1, TACC1, AIM2, TPBG, SRSF1, SNX7, CHD9, YWHAB, P2RX5, CNN1, DPYD, NPY, PDPK1, ITGA7, AHDC1,
TNFAIP8, PFDN4, SLC25A24, EMP1, VWF, SPIN1, DIO2, STUB1, TCF4, FGG, SPINK1, CSF1R, ADH1B, SRRM2, PDLIM7, CPA3, CXCL10, ENPP1, PLPP1, CBS, MRTFB, DPP8, HNRNPR, KCTD14

Decreased expression (249):
XIC, NVL, SCGB2A1, ADI1, MSLN, CSTA, AQP3, CA2, STK10, SDC1, TLCD3A, CXCL2, MDK, SLPI, IFI27, F2RL1, TFRC, ADD3, ELF3, ATF3, BAMBI, CA12, ITM2C, IGFBP2, FXYD3,
CEMIP, MUC4, CRIP1, MUC16, FSCN1, CDH1, HSPA6, KRT15, LCN2, MSMB, PTGES, TCIM, MAL, KRT5, HSPA2, S100P, KLK10, S100A7, STEAP1, FOLR1, BPHL, CYP4B1, MFAP3L, THBS1, CHST15,
ADIRF, ALDH5A1, MNAT1, HSPB1, TKTL1, CYCS, H1-2, GCH1, NPIPB3, GUCY2C, PITPNC1, TP53I3, KLK7, DNAJC12, PHLDA2, SNHG32, RPP40, CAPN3, PITX3, MME, BBOX1, CRELD2, CD55, TRIM16, SLC39A8,
AHNAK2, MLF1, GPRC5A, WNT5A, SLC1A1, KLK8, GPR137B, CALML5, TFAP2C, GPX1, DRC9, TFPI2, LMCD1, CYBA, KRT13, PDZK1IP1, COG7, MYB, STON1, CCN2, MMP10, KLK11, INHBA, SRGN, MUC5B,
ID3, CXCL12, CCL20, RRAD, CAST, SMC1A, H2AC6, COL11A1, H2BC5, NQO1, HOXD1, BPGM, PPBP, PADI2, KLK6, SPON1, ACP5, PSME1, IRF6, AKAP9, SEMA5A, SLC22A4, JCHAIN, NID2, CASP7,
TRIM29, DDX11, CLEC11A, EYA2, OXA1L, VAMP8, MYRF, TDP1, PERP, SST, NLRP2, OFD1, ALCAM, CLCA2, MED6, BTG3, TUBB2A, EHF, WDR26, JAG2, RPS9, ERAP2, ATXN3, CASP10, ISG20,
RELB, CXCL5, KLF6, EIF2S3, EIF3K, RPS5, PSMB9, PLLP, UROS, TEAD4, CXCL1, RALA, BIRC3, EAF2, SERPINH1, LEFTY1, ICAM2, MRPL18, PRG2, RNASET2, TAGLN2, ACSM3, SH3YL1, FTH1, SLC12A1,
CXCL3, KLHL24, WARS1, MICB, FGFR1, PIR, CCL5, KRT6A, SCNN1A, CRIPT, CLDN7, CLDN10, IL15, FMO1, TSPAN8, GARRE1, SGK1, CLIC3, S100A9, GPX7, GNPTAB, PI3, SAT1, H2AC25, MZB1,
GLRX5, AHSA1, PDCD4, GABRP, LY75, RAB9A, ASS1, ATP6V1B1, SLC44A4, KRT14, GPI, COLEC11, DEFB1, KDELR3, CLDN8, ALPP, ATF5, CLIC5, GJA1, RCAN1, MUC1, CST7, TPPP3, NPTX2, PSME2,
CNIH1, CXCL8, JADE3, XPNPEP1, GAS2, NDEL1, FEZ1, MACIR, FAM171A1, PSAP, COX7A2L, NAGK, KDM6A, GRB7, DLK1, HSD11B2, LGALS13, TDRD3, PYCARD, ADGRG6, RMND1, COL7A1, GREB1, KLF11

Link: https://ncbi.nlm.nih.gov/gene/55902
